Sulfinpyrazone-269 mg/kg in CMC-Rat-Kidney-1d
Rattus norvegicus, Enrichr library DrugMatrix

Set type: genes differentially expressed in rat or human cells and tissues after a compound
Resource: https://ntp.niehs.nih.gov/drugmatrix/

Up-regulated or higher (277):
Cfl1, Chmp5, Rho, Rnasek, Nfib, Rbm39, Xylb, Sat2, Atrnl1, Nr1h4, Hpgd, Ethe1, Tyrobp, C1qbp, Rps6, Sephs2, Sec23b, Acaa2, Sephs1, Coprs, Inpp5f, Cd74, Timm13, Mmp2, Sod2,
Ghdc, Vps51, Prdx1, Atp1b1, Shmt2, Calml4, Hspa8, Nipsnap1, Top1, Serbp1, Akt2, Psmc2, Hspe1, Dnaaf9, Nme2, Mrpl16, Perp, Rida, Hexa, Hao2, Rpl23, Ankrd13c, Washc3, Med1, Irak1,
Selenof, Ppp1cb, Tmem252, Cog2, Ccl6, Ca2, Katnbl1, Wdr11, Thap3, Atp6v1f, Ldhal1, Anpep, Cltc, Mrpl32, Mxd4, Cdk1, Mtarc2, RGD1564906, C5h1orf210, Dpp7, Decr1, Diaph1, Ankrd10, Tmed9, Plpbp,
Hmga2, Tnfsf12, Cnn3, Eif4a1, Vegfa, Col6a3, Nit2, Rnaset2, Acy1, Tagln2, Fundc1, Popdc2, Serpini2, Hprt1, Gclc, Hrg, Pgcka1, Anxa1, Tln2, Aadat, Lyplal1, Plpp2, Oplah, Wbp2, Glb1,
Glod5, Acsl4, Chchd3, Pdcd2, Laptm4b, Gpr21, Pabir1, Rps19, Ppp2ca, Fam76a, Rps11, Mfn2, LOC364802, Tarbp2, Fxyd2, Atp5mc1, Dnpep, Cmbl, Abi1, Cs, Tceal9, Kgd4, Cbs, Smtnl2, Cdhr5,
Slc25a45, Slc40a1, Inmt, Lamp1, Trpm7, Marchf6, Eif5b-ps1, Dnaja2, Hnrnpm, Park7, Slc6a8, Ctsf, Ptcd3, Pbld1, Sorbs1, Gc, Pacsin2, Lamtor2, Baat, Uba2, Fgf9, Dync1i2, Hadhb, Mtmr6, Pon2,
Dusp11, Hp1bp3, Zfp36l2, Nlgn2, Psme2, Rps17, Zdhhc16, Cept1, Cxxc5, Cpa3, Fndc3a, Fahd2a, Ndufa5, Dennd5a, Rreb1, Bola1, Uap1l1, Tmem51, Grhpr, Kcna2, Cdkn2c, Rbbp7, Zfand6, Plcb1, Rbp1,
Tmlhe, Lhpp, Krt7, Ubr7, Rexo4, Acat1, Sub1, Vamp4, Scnm1, Mat2b, Dhtkd1, Fbln5, Acadm, Arl8b, Fbxw11, Rab11a, Nfe2l2, Cela1, HIAT1, Mif, Tnfsf13, Mrps35, Gsta2, Agxt2, Ubl3,
Timm10, Trappc13, Apoo, Cstb, Adora3, Acsm2, Baz1b, Rmdn3, Cpt1a, L3hypdh, Tgoln2, Rpl10, Cdipt, Akt1, Chd1l, Ugdh, Hadh, Rpl39, Mmp9, Use1, Auh, Srsf11, Thnsl2, Erlin1, Dram2,
Sparc, Ezr, Zfp36l1, Rnf128, Maged2, Cert1, Son, Churc1, Palm2akap2, Glyatl2, Stmn1, Slc30a9, Rbis, Skic8, RGD1563521, Sdcbp, Kank1, Pxylp1, Pck1, Ssr2, Hmgn1, Babam2, Uqcrh, Myh9, Abhd8,
Cops4, Ren, Snx2, Dcxr, Tacr1, Ddc, Atp5mf, Ivns1abp, Psma4, Rrp7a, Mrps5, Ctsl, B3galnt1, Pyroxd2, Nptxr, Mrps33, Col4a5, Asic3, Rilpl2, Stt3b, Pef1, Mrpl43, Cubn, Cnot10, Clta,
Dyrk2, Hnrnpk

Down-regulated or lower (323):
Rps20, Papola, Tceal8, Mrps24, S100a1, Rnf114, Plpp3, Slc4a4, Slc19a1, Fth1, Arhgap8, Tubb4b, Cltrn, Usp5, Rpl6, Mpp1, Hdac6, Epcam, Cdc42, Kansl2, Atp5po, Wfdc2, Serp1, Canx, Cpne3,
Defb1, Slc22a2, Ldhb, Tsku, Gprc5c, Ei24, Pnpla2, Cdo1, Cndp1, Coa5, Nr1h3, Fbxw5, Psma6, Id2, Galm, RGD1561181, Tmem50b, Timm17a, Klk1b3, Rbpms2, Cox5a, Sod1, Ccni, Atp5mc2, Ybx3,
Dio1, Pias2, Hacl1, Abhd17c, Tpp1, Puf60, Armc10, Rpl12, St6galnac3, Guk1, Mgat3, Tpt1, Ldhd, Pgam1, Prdx2, Tmem183a, Lamtor3, Samm50, Pdk2, Uqcrc2, Btbd2, Fmo3, Slc3a1, Atp5f1c, Taldo1,
Ndufs7, Sumo3, Gabarap, Dusp7, Gnb1, Ppp2cb, Comt, Uso1, Nit1, Wsb2, Atp6v0b, Papolb, Clpx, Bckdk, Src, Ybx1, Emc3, Slc7a7, Ugp2, Slco1a1, Grn, Zfp354a, Rhoa, Slc25a30, Smpd1,
Aldh6a1, Faap24, Txnip, Sdhb, Isyna1, Umod, Ndufaf8, Acyp1, Mrpl17, Emcn, Rnf10, Psmg1, Sert1, Slco1a8, Amfr, Bkgd, Cryz, Pnrc1, Rpl32, Ndufb5, Prph, Rab5if, Wdfy1, Bsg, Elovl1,
Adprs, Calm3, Ccn2, Tprg1l, Me1, LOC494529, Egf, Fahd1, Ciao2a, Arl1, Ndufa3, Ube2z, Smad5, Slc38a2, Atp6v1c1, Ncbp1, Tff3, Wdr83os, Iah1, Akr7a3, Dpp4, Tmbim6, Anapc5, Bckdhb, Mrps23,
Dek, Klf9, Bdh2, Plekhb2, Stmp1, Sult1a1, Ddx6, Mrps7, Pgk1, Atp5mc3, LOC120102456, Pttg1ip, Lyz2, Degs1, Eef1b2, Ctsd, Rab11b, Ctdsp1, Map2k5, Sult1c2a, Fh, Rpl29, Nap1l4, Rin2, Pts,
Bach1, Slc17a5, Eif3g, Btg2, Nudt4, RT1-Da, Gatm, Suclg1, Cycs, Hsbp1, RGD1565157, Cisd1, Acta2, Ppp1r18, Pcbp1, G6pd, Tollip, Ndufb7, Sdhd, Spp1, Dpys, Trim28, Txn1, Copz1, UGT1A6,
Ubqln1, G6pc1, Cryab, Ppp1r1a, Ppp1ca, Prelid1, Tbce, Selenop, Erp29, Idh3g, Fhl1, Btf3, Sypl1, Hbs1l, Upb1, Wdr1, Bzw1, Araf, LOC685548, Plcg1, Pgap6, Slc29a3, Ctsh, Tcp1, Eif4g2,
Calb1, Itm2c, Cdc50a, Swi5, Pdia3, Msrb1, Rpl21, Jun, Cp, Eef1g, Apcs, S100a4, Pole4, Nr2f2, Eps8, Rab17, Acss2, Ak3, Mgst1, Mrpl10, Gdi2, Atp5pb, Gclm, Mtch2, Cops9,
Rpl35a, Ldha, Dst, Depp1, Slc22a12, Akr1b1, Eif2s2, Spcs3, Slc6a18, Slc22a18, Ube2f, Echs1, Lrp2, Rraga, Snx3, Immt, Cotl1, Cyp4a8, Gstt3, Cox7b, Snapin, Optn, Pitpnb, Stat3, Ip6k1,
Atp6ap2, Tpm4, Abhd14b, Pth2r, Fbp1, Kmt2b, Cpeb4, Ndufb11, Ggh, Znrf1, Mrpl28, Aspa, Plau, Snw1, Ppp2r1b, C18h18orf32, Tmem147, Slc25a3, Rps10, Clcnka, Pnp, Cyp2e1, Kiaa1191, Atp6v1a, Cxcl12,
Crat, Ibsp, Ahcy, Entpd4, Macrod1, Ndrg1, Sptbn1, Atp5f1a, Ak4, Rarres2, Atg12, Zfp36, Gpx3, Pkig, Gbe1, Nupr1, Mrfap1, Lamtor1, Mrps16, Pah, Tsc22d1, Fmo1, Adss2
